LJP005 MCF10A 3H-NVP-AUY922-10
Homo sapiens, Enrichr library LINCS L1000 Chem Pert

Set type: genes differentially expressed after treatment with a drug or compound
Resource: https://clue.io/

Up-regulated or higher (59):
XBP1 NUCB2 DDX17 GLRX ABHD4 MAF TSPAN13 FADS1 HYOU1 CALR MX1 PDIA6 HSPA6 DDIT3 HMOX1 TFF1 AMIGO2 IGKV3-20 PDIA4 EDEM1 IGKV4-1 HERPUD1 ALDH2 BAG3 HSP90B1
MICB SLC16A4 PCK2 IFI6 IGHD CRELD2 IGLV2-23 RPL27A DNAJB1 SLC7A11 AGR2 HSPA2 MAGT1 JCHAIN SDF2L1 SLC27A2 HSPA5 TRBC1 DNAJB9 IGLJ3 POU2AF1 IGKV1-5 H2BC8 CXCL14 RAD9A
GDPD5 WFS1 ARHGEF2 MANF GPX3 CYFIP2 IGKC HMGCS1 CDK2AP2

Down-regulated or lower (44):
ADM, AREG, ASAP2, CCN1, CEBPD, CHI3L1, CX3CL1, DNAJA3, DUSP4, DUSP6, EGFR, EGR1, EGR3, EPB41L4B, FEZ1, FOSB, FOSL1, GPM6B, HES1, HMGA2, IER3, KRT17, MAFF, MYC, NFKBIA,
NGRN, NR4A2, PHLDA1, PHLDA2, RAP1GAP2, RGS3, S100A8, SATB2, SERPINE1, SFRP1, SNX7, SOX11, SPRY4, TIPARP, TUBB2B, TUBB6, UBE2E3, ZFP36, ZFP36L2
